# LJP006 A549 24H-mitoxantrone-10

Organism: Homo sapiens
Source: Enrichr library LINCS L1000 Chem Pert
Set type: genes differentially expressed after treatment with a drug or compound
Resource: https://clue.io/

Up-regulated or higher (183):
CCNG2 TNFSF10 IKZF1 CITED2 BTG2 CCL8 MT1G P4HA2 MAFF EGR1 APOC2 LEPR RND3 BLCAP KLF4 SPOCK1 CYP26B1 PHLDA2 DIO1 ATF3 DUSP6 KRT5 HLA-B CXCL13 UGDH
CBR3 NDRG1 POSTN RSL1D1 PPIF GPX3 EFEMP1 NRN1 ADAMTS5 PERP IER5 MT1HL1 TSPAN7 DHRS2 GLS CCL5 TSC22D3 SERPINB5 TXNIP FBN1 HLA-DQA1 SELENOP FOXO4 MAFB H2BC5
ASPN S100A2 S100A14 ISG15 MAGEA3 DST GADD45A CLEC2B HLA-DQB1 EGR2 IFITM1 HSP90B1 IGF1 CCN1 IFI27 VTCN1 ADAMTS1 ALDH5A1 FBLN1 IFIT2 TUSC3 ATMIN DNAJC6 CD9 FUCA1
CPM TIMP1 LSR MYLIP TWIST1 CLDN8 C1orf54 DCN HLA-C CXCL12 SCPEP1 MT2A ADRB2 CDKN1A DLX2 HLA-F FEZ2 EPHA3 CRP MICB STC1 CLIC2 MS4A4A GEM SNAI2
KRT14 CFB SNAPC1 EDN3 CD59 CEBPA FOS SERPINE1 APOBEC3G GPM6B GAS6 PLA2G15 KRT17 PMAIP1 PEG3 HLA-E FAS PRSS21 CDKN1C RUNX1T1 GADD45B NR4A2 OASL CST3 BTG3
GATA2 DUSP14 IFI16 FZD7 IL6 IRF6 HLA-G TFPI MT1X ALDH1A3 SFN RARRES1 CCL18 INPP1 LGALS3BP SYNM JAG1 FOSB KRT6B KLHL24 ABCA8 PDLIM4 TRIM22 SEL1L3 SCGB2A2
TIMP3 FABP4 CXCR4 TKTL1 H2AC25 PTGER4 SLC1A1 CLEC3B CRABP1 CYBRD1 PLAT DSP CCL19 FXYD3 H1-2 TMSB15A MT1E RORA TENT5A MAGEA6 RCAN1 C3 LY75 SDC2 ENPP4
PSMB8 PLK2 BST2 SESN1 STC2 IFI30 MT1H TMEM45A

Down-regulated or lower (94):
AARS1, ELAVL1, CENPA, KIF23, AKR1B10, CUX1, ARID4B, PDZK1, TESC, NRIP1, ABLIM1, ECT2, JADE2, HSPA2, CIT, IARS1, DLGAP5, CDC25A, CDC25B, NME4, ECD, AKR1C3, PKIG, TBC1D4, TACC2,
KIF14, CLTC, AUTS2, RREB1, HBD, CENPF, MAP7, SPINK1, ASPM, MKI67, DKK1, EFR3A, TLE1, STK24, USP7, DICER1, CCNB2, TTK, HOPX, ZNF395, HBB, CCNA2, MED1, NUP62, PAK4,
ALDH3A1, TBL1X, TFF1, LOXL1, S100P, MARCHF6, INAVA, LTF, SMC3, CRYM, PBK, THAP11, MUC5B, GPX2, RAB4A, AEBP1, MRPL12, TCN1, ALDH1A1, RAB15, PON3, PRKDC, BRCA1, FGG, AHNAK2,
CEP55, MELK, SLC7A11, ID1, CENPE, SYT1, NTS, NCOA3, AURKA, KIF11, RHOBTB3, MYO10, TOP2A, PDS5A, PLCXD1, IMPA2, MCM3, FGB, MUC5AC
